24hr sulfasalazine
Rattus norvegicus, Enrichr library TG GATES 2020

Set type: genes differentially expressed in rat or human cells and tissues after a compound
Resource: https://toxico.nibiohn.go.jp/english/

Genes (266):
Aldh1b1, Pip4p2, Hnrnpa1, Cimap1b, Ech1, Ubr3, Ugt2b1, Cib2, Dusp1, Rab30, Trpc2, Cenpn, Enpp5, Poteml2, Cyp2j4, Cuedc2, Kif23, Anxa7, Pttg1, Cryl1, Vav2, Pdk1, Rprm, Slco1a6, Scd,
Srsf4, Rtn4rl2, Hibch, Elapor1, Ppp1r14a, Cmss1, RT1-CE1, Wsb1, Cpt2, Gls2, Akap1, Psmb3, Kif22, Psma7, Pcp4l1, Zwint, Crem, Hmmr, LOC102556004, Adh4, Psme4, Bcl6b, Akr1c3, RT1-T24-4, Nrep,
Ppia, Eci1, Parpbp, Cks2, Adgrv1, Sds, Ecpas, Hmgn2, Vnn1, Ripply1, Tnfsf13, Ect2, Sqstm1, Arhgap11a, Pla2g12a, Ermp1, Ccnb2, Aldh1a1, Tacc3, Sephs2, Nt5e, Gsr, Ide, Aig1, Avpr1a,
Csrp1, LOC102549203, Nat8, Decr1, R3hdm2, Prxl2c, Psmb9, Cenpf, Cacybp, Cyfip2, Akap7, Dock6, Ddhd1, Nbn, Idi1, Top2a, Slc17a3, C1h19orf12, Vsig10, GM4961, Pole, Tfrc, Racgap1, Cenpe, S100a9,
Zdhhc23, Nr3c1, Ptprf, Mmd2, Slc22a5, Acaca, Foxa1, Ugdh, Htatip2, Pgap1, Acly, Ugt2a1, Krt79, Pi4k2b, Cmtm6, Slc2a5, Prkab1, Dlgap5, Pdgfrb, Cdkn3, Rfc4, Lgals8, Sardh, Sdsl, Sirt5,
Slc16a6, Ethe1, Cldn10, Ube2c, Coq10b, Ssx2ip, Ccna2, Alas1, Ephx1, RGD1559600, Insig1, Bckdk, Slc35e3, Slc25a23, Rcan1, Kif20a, Slco1a4, Pex11a, Pls3, Btg2, AMD2, Gclc, Zbtb38, Bbs2, Gsta3,
Pclaf, Stbd1, Spc25, Sik3, Mkrn1, Lrp3, RPS4L, Por, Nusap1, Gpam, Cyp4v3, Acyp2, Snx10, Frmd4b, Acsl5, Slc27a5, H1f0, Mcm5, Rpa1, Aurka, Tsc22d1, Vwa8, Map4k4, Rbl1, Mdp1,
Spon2, Elovl5, Api5, Kifc1, Smim24, Cyp1a1, Tcf19, Bhlhe40, Cyp3a23-3a1, Cltb, Cpt1a, Ca3, Pklr, Lgalsl, Setd4, Hsdl2, Pspc1, LOC102547700, Fndc4, Ppm1k, Tstd3, Abcb1a, Lgsn, Adipor2, Tardbp,
Crat, Stac3, Bmp2k, Zfp266, Rt1-ec2, Mki67, Rhob, Cdca3, Fabp12, Knstrn, Mdc1, Ahsa1, Nr1d2, Hsp90ab1, Pnpla3, Nap1l1, Rad51b, Zfp385a, Fabp5, Wfdc21, Bub1, Slc35c2, Atp6v0e2, Cyp4a3, Osbpl3,
Mgll, Fbxo46, Aurkb, Hsf2, Tom1l2, Spc24, Apbb3, Thrsp, Bmf, Glyatl2, Gclm, Fasn, Mtmr7, H6pd, Psmd14, Prc1, Mcm6, Acot3, Creg1, LOC100912031, Iqgap3, Klrg1, Chordc1, Sdr42e1, Tubb5,
Gins4, Akr7a3, Pnpla8, Nr1d1, Rbbp8, Sh3bgrl, Nupr1, Tkfc, Aox1, Txnrd1, Hsph1, Ccnb1, Kif20b, Tubb6, LOC100912167, Elovl6
